Set: Vardenafil
Species: Homo sapiens
Database: Enrichr library LINCS L1000 Chem Pert Consensus Sigs
Set type: genes differentially expressed after treatment with a drug or compound
Resource: https://maayanlab.cloud/sigcom-lincs/#/Download

Up-regulated or higher (246):
MPHOSPH9, TLK1, C2CD5, GNAS, ITGB3, FGF13, CAPN6, FMO3, SYNE1, MYLK, FOXC1, ENO2, IGFBP5, NCAM1, ECHDC2, MKI67, HNRNPA3, FAM120A, GRB14, BPGM, ABCC4, HMGB1, GNAL, HELLS, DVL3,
PPP1R1A, IDH2, GNAI1, B4GALT6, ANP32E, FAXDC2, SPTBN1, RAD23B, SPP1, PLOD2, CES1, IGFBP2, PRKCA, TAF15, CYP1B1, TUBA1A, AK4, LDHB, SRSF11, TNC, RAN, FHL1, PROM1, DNTT, ELP1,
SERINC5, BLNK, HSPD1, TCL1A, AGR2, ZBTB38, MKRN1, PRKAR1A, CTPS1, GALNT14, AMACR, BCHE, TMEM47, PRUNE2, DACH1, MSH6, MGP, TARP, XPO7, SCUBE2, SORBS2, HNRNPU, SLC5A6, ID2, ARL6IP5,
PRKAR2B, HOXA10, PIK3R1, CUEDC1, RNF167, IQGAP2, GOLM1, PRKCB, ZC3H13, OAT, SYNM, CRYM, TMEM51, TKT, ABCC5, SELL, RASA4, EIF4G1, ANP32A, MSN, EIF2S3, TAPBP, LPP, ALDH2, CDK19,
EIF3A, CD200, EIF4G3, CUX1, NKX3-1, CCDC47, AP1S2, CTSO, ITGA7, REG3A, POU2AF1, CIT, NR2F1, PFN1, MYCL, EDEM1, CAPZB, ST6GAL1, DAPK1, SLC16A7, HNRNPH1, NPIPA1, EIF1AX, C2CD2, NUCKS1,
ITGA8, RDH11, PGAM1, KIF14, RCBTB1, SCD, CX3CR1, C1R, RAP2A, VPS13B, PLCB1, GEM, ANO10, YBX1, EIF5B, HSP90AA1, ARID1A, FUS, ADAM10, MEF2C, ACTG2, CDCA4, ITGAL, HNRNPA0, STEAP1,
LBH, DDX5, SYNE2, ST3GAL6, GATM, PCP4, MICB, HNRNPA2B1, SFRP1, MAN1C1, TM7SF2, LYN, SRSF1, PLPP1, KANK2, NBEA, SVIL, NFIB, MBP, SACS, ALDH1A3, TGFBI, NACC2, RBPMS, CYCS,
SMC1A, ERC1, TRIB2, PABPC3, PDP1, ATP6V1D, TGM2, SRPX, ALDH1A2, ADGRG1, SNX1, CXCL1, HLF, NR2F2, IRF4, CHRDL1, IKZF1, SH3BGRL, BAG2, JAK1, CPOX, CREB3L2, PBX3, GANAB, CDC14B,
TFPI, MFAP3L, E2F2, SIRT3, FXYD2, CADPS2, TRPM4, CASP2, HOXC6, ANP32B, PCCA, PCYOX1, ZBTB18, ERBB3, SORL1, RAB23, ELK3, SERPINB9, IRF2, TMOD1, GATA2, ECPAS, CORO1A, VPS13C, COBLL1,
RTN3, DDX42, SORBS1, RNF130, TMEM38B, WDTC1, HNRNPL, LUC7L3, HDGFL3, G0S2, ARHGDIB, ALAD, ALDH1A1, NFAT5, NPY, PRKDC, TNS1, THOC2, ADGRA3, SPOCK1, LEPR

Down-regulated or lower (249):
ABCG1, ACOT13, ADAMDEC1, ADIRF, ADM, AKR1B10, ANOS1, ANXA1, ANXA4, AP1M2, APOC1, ARNT2, ASS1, ATF3, ATP2B1, BEX4, BIRC3, CA2, CA4, CALML5, CBS, CCNB1, CCNB2, CD40, CD55,
CD83, CDA, CDH1, CDKN1A, CDS2, CEMIP, CFD, CFH, CGA, CHAC1, CHIT1, CIAO2B, CLC, CLDN7, CLEC2B, CLIC5, CLU, CNIH4, COL10A1, COL11A1, COL3A1, COMP, CPE, CRABP2, CREM,
CRIP1, CSTA, CXCL10, CXCL11, CXCL13, CXCL14, DCN, DDX3Y, DKK3, DLC1, DLK1, DNMT3A, DUSP11, DUSP14, EAPP, EDN1, EDN3, EEF1A2, EHF, EIF1AY, EMP1, ESRP1, ETHE1, F3, FBXO21,
FGFR2, FOLR1, FOSL1, FST, FTH1, FXYD3, FZD10, GAB2, GADD45A, GALC, GCH1, GDPD3, GGT1, GJA1, GPRC5A, GRB7, GSTM3, HAL, HBB, HOPX, HPGD, ID1, IER5, IFI27, IFI44,
IFIT1, IL1R2, INHBB, ISG15, ISG20, ITPA, JAG1, JOSD1, JUP, KCNN4, KDM5D, KLF4, KLK10, KLK7, KLK8, KRT16, KRT17, KRT18, KRT19, KRT6A, KRT6B, KRT8, LAMB3, LAMTOR5, LCMT1,
LGALS4, LGR4, LRRC15, LXN, LY96, LYPD3, MAP7, MEST, MGLL, MSLN, MT1E, MT1F, MT1G, MT1H, MT1HL1, MT1M, MT1X, MT2A, MX2, MYOF, NELL2, NIT1, NNMT, NR4A2, NSFL1C,
NSG1, NTRK2, NVL, NXT1, ORMDL2, OXA1L, PARP12, PCLAF, PCNA, PCOLCE, PDGFRA, PEG10, PFDN4, PHLDA1, PHLDA2, PI3, PLA2G4A, PLEKHM1, PLXNA1, PLXNB2, POSTN, PRSS21, PRSS3, PSMA5, PSMF1,
PTPRC, PYCARD, RAB11FIP1, RAC2, RALB, RBM7, RELB, RFTN1, RGCC, RGS13, RGS16, RHOF, RIN2, RNASE1, RND3, RPS4Y1, RPS6KA2, RTP4, S100A14, S100A4, S100A9, S100P, SAMSN1, SCAND1, SCGB1D2,
SCGB2A1, SDC4, SERPINB1, SERPINB5, SFN, SGK1, SHC1, SLC25A24, SLC30A1, SLC38A2, SLCO4A1, SLPI, SMPDL3A, SNAI2, SNAP29, SNRPB, SPON1, SPRR1A, SPRR1B, SPRY1, SST, STAR, STXBP6, TACSTD2, TAGLN,
TENT4A, TENT5A, TESK1, TFAP2A, TFRC, TIMP1, TIMP3, TIPARP, TM4SF1, TMEM176B, TNNT1, TOR1A, TP53I3, TSPAN4, TUFT1, UFD1, UPP1, VEGFA, VNN1, VPS28, XAF1, ZNF331, ZNF395, ZNF586
